# Foxp1 Deregulation Lymphocyte Stages GSE137463 1

Organism: Mus musculus
Source: Enrichr library RNAseq Automatic GEO Signatures Mouse
Set type: genes differentially expressed between conditions of a GEO RNA-seq study

Up-regulated or higher (250):
1700025G04Rik, Abca9, Abi2, Adam22, Adcy4, Adgrg6, Adgrl3, AI607873, Alox15, Alox5ap, Anxa2, Anxa4, Aoah, Aph1c, Apobr, App, Arap3, Arhgap29, Arhgap32, Arhgef37, Arl11, Arl4c, Atp1a3, B4galt6, Bahcc1,
Bcl2a1a, C3, C5ar1, Card9, Ccl6, Ccl9, Ccr2, Ccser1, Cd200r1, Cd226, Cd300e, Cd300lb, Cd300ld, Cd300ld3, Cd44, Cd80, Cdc42ep2, Cdk14, Cebpa, Cebpd, Chn2, Clec4a1, Clec4a3, Clec4a4, Clec5a,
Clec9a, Clic4, Cln6, Cmtm3, Cpne2, Csf3r, Ctbp2, Cttnbp2nl, Cx3cr1, Cyp4f37, Dapk1, Depdc7, Dgkg, Dmxl2, Dna2, Dock1, Dock4, Dock7, Dpy19l1, Dram1, Dst, Ednrb, Emb, Emilin1, Eml6,
Emp1, Enpp4, Entpd1, Ext1, F11r, F13a1, Fam217b, Fcer1g, Fes, Fgr, Fmnl2, Fn1, Fut8, Fyb1, Fzd7, Gab2, Gale, Gbp8, Gcnt2, Gm20689, Gpr141, Gpr141b, Grk3, Gsr, Gzma,
Hnrnpll, Hp, Hsd3b7, Ifi204, Ifi205, Ifi211, Ifih1, Ifitm2, Ifitm3, Ifitm6, Igf1r, Igsf3, Igsf6, Iigp1, Il13ra1, Iqgap2, Itga1, Itga5, Itga8, Itgae, Itgam, Itgb1, Itgb2, Itpripl2, Klra2,
Klrg1, Lacc1, Lag3, Lair1, Lcp2, Lgals3bp, Lipc, Ltbr, Ly6a2, Lyz2, Man1c1, Map2k6, Marcks, Mctp1, Megf8, Hgf, Met, Mpeg1, Ms4a6d, Mtcl2, Mtus1, Nat8l, Nav1, Neil1, Niban1, Niban2,
Nlrp1a, Nlrp1b, Nlrp1c-ps, Nrp1, Nxpe4, P2rx7, Parp12, Parp8, Pbx3, Phactr2, Pi16, Pid1, Pik3cb, Pik3r6, Pak1, Plb1, Plbd1, Pls1, Plxdc2, Plxnb2, Ppfia4, Ppm1h, Ppp1r9a, Ppt2, Pros1,
Prss34, Prss57, Ptpro, Tns1, Pygl, Qpct, Rab32, Ramp1, Rap1gap2, Rbm47, Rgs12, Rhobtb1, Rin2, Rnf144b, Rnf149, Rnf150, RP24-160I20.1, Rtl8c, S100a4, Scn11a, Serpinb10, Serpinb8, Siglece, Sirpa, Sirpb1a,
Sirpb1b, Sirpb1c, Sirpd, Slc12a2, Slc16a3, Slc8a1, Slc9a9, Slco3a1, Slpi, Smpdl3b, Xdh, Sort1, Sowahc, Sspn, St3gal4, Stard9, Ston2, Strip2, Tbc1d4, Tgfbi, Tgm2, Tiam1, Tifab, Tktl1, Tlr13,
Tlr8, Tmem131, Tmem51, Tmtc3, Tnfrsf11a, Tnfrsf1a, Tnfrsf21, Tnfrsf8, Tnfsf13, Tns3, Tppp3, Tram2, Trem3, Trpc1, Trpm2, Trpv4, Tspan9, Ttc39c, Ugt1a7c, Ust, Vwa5a, Xcr1, Zfhx3, Zfyve9

Down-regulated or lower (250):
Traf3ip2, AC125149.3, Lamtor2, Limd2, P2ry10, Capg, Sec16b, Armc3, Atosa, Lynx1, Sh3bp5, Alkbh7, Plekha2, Igkv2-137, Gm20695, B3gnt5, Gng2, Spns2, Otud1, N4bp3, Tmem121, Mtss1, S1pr4, Dgkd, Dnpep,
Xylt1, Coro1a, Pigr, Ighv14-1, Zfp608, Ets1, Gimap5, Mpnd, Id3, Igkv12-46, Sell, A630001G21Rik, Elp3, Snx30, Dusp2, Bcl2, Rfk, Ptcd3, St6gal1, Poli, Hip1r, H2-T11-ps, Csnk1g3, Tacstd2, Ddx25,
Stac2, Cd19, Serpini1, Rps27, Col6a4, Tgfb3, Gramd4, Fam149b, Hadh, Susd3, Tspan5, Tsc22d3, Rpl30-ps10, Psen2, Srpk3, Pym1, Abhd17b, Polr3d, Rhoh, Bfsp2, Arhgef18, Il21r, Jade1, Timcc, Igkv4-63,
Prrg4, Phxr2, Coq8a, Ighv8-6, Cd38, Itpkb, Syk, Klhl6, Tnfrsf13c, Spin1, Ighv1-61, Tigd2, Cd79b, Zfp1, Dtd1, Ctps2, Sit1, Fbxw10, Gm4332, L3mbtl3, Itpr2, Xtbd1, Hdac11, Cd72, Btk,
Igkv9-124, Sfn, Abhd11, Tatdn2, Vezf1, Grap2, Cnn3, Tmprss13, Parp1, Ighv5-4, Oas1c, Fcrla, Pxk, Ccm2, Igkc, Gpr171, Rpl37a, Acy1, Kcnq5, Hsdl1, Ltk, H2-DMb2, Cnp, Loxhd1, Rabac1,
Shank1, Fcmr, Emp3, AC109138.1, Haao, Nop53, Edaradd, AC133103.1, Qrfp, Ltb, Rnf144a, Ankrd37, Prxl2c, Fh1, Gga2, Fcer2a, Cyp4f18, Ighv9-3, Serp1, Afp, Neurl3, Fbxo32, Blk, Slfn2, Pdp1,
Ap1m2, Rab30, Aldoc, Gm10193, Rapgef4, Foxp1, Jakmip1, Arhgef3, Add3, Cisd3, H2-Ab1, Tcea3, Grk6, Gm15807, Cimap3, Lrrc23, Mzb1, Wls, Ighv1-15, Cd2, Aff3, Cpne4, Trim7, Ikzf1, Igkv4-55,
Fkbp11, Kcna3, Apbb1, Ppp3cc, Osbpl9, Rpl13, Ms4a4c, Tmem123, Bend5, Tmem108, Rtcb, Icam2, Carns1, Iglc3, Scrn2, Ptprcap, Sgms1, Smim14, Kat8, Fbxw13, Pgpep1l, B3gnt2, Slain2, H2-Ob, Ephx1,
Iglv3, Grcc10, Ppdpf, Rps21, Hvcn1, Ryr2, Ccdc125, Snx2, Tmem100, Dhtkd1, Dpm3, Prkcb, Igkv8-21, Gpr183, Fam169b, Igkv4-51, Rpl18a, Ngfr, Bmal1, Crisp3, Il4ra, Zmynd11, Eci1, Ralgps2, Arpc5l,
Cdk19, Rp9, Dennd3, Ghdc, Tsga13, Snn, Mcoln2, Scn4a, Rnf122, Cxxc5, H2-Aa, Rbm48, Ly6d, Ppp3ca, Hdac10, Noxred1, Serpinb7, Bcl7c, Dok3, Igkv12-41, Zc4h2, Aida, Rps6ka5, Mutyh, Rhobtb2

Study: GSE137463
